Vitamin E K-RAS-induced lung tumor GSE52594
Mus musculus, Enrichr library RNA-Seq Disease Gene and Drug Signatures from GEO

Study: GSE52594
Set type: genes differentially expressed between conditions of a GEO RNA-seq study
Resource: http://www.ncbi.nlm.nih.gov/geo/

Up-regulated or higher (498):
Abcg1, Abhd2, Acaca, Acly, Aco2, Acoxl, Acsl5, Acta1, Actb, Actc1, Actg1, Actr3, Adamts1, Adipor2, Adss1, Ahcyl2, Ahsa1, Akr1a1, Aldoa, Alox5ap, Amd1, Ank3, Anxa2, Anxa3, Anxa5,
App, Arf4, Arhgdia, Arpc1b, Arpc2, Atf4, Atf5, Atp1a1, Atp1b3, Atp2a1, Atp2a2, Atp5f1a, Atp5f1b, Atp5f1e, Atp5mc3, Atp5pb, Atp5pd, Atp5po, Atp6v0c, Atp6v0d2, Axl, Bag1, Bag3, Bcam, Bcl2a1b,
Bcl2l1, Bpifa1, Bpifb1, Bsg, Btf3, Btg1, Btg3, C3, C6, Ca3, Ca4, Cacybp, Calm1, Calr, Canx, Cap1, Caprin1, Ccl6, Ccn3, Ccng1, Cct3, Cct4, Cct5, Cct7, Cct8,
Cd36, Cd44, Cd63, Cd68, Cd9, Cdc42, Cdc50a, Cdkn1a, Cebpa, Cebpb, Cfl1, Chia1, Chi3l1, Chil3, Chordc1, Ckm, Clca1, Clec4n, Clec7a, Clu, Col4a1, Cotl1, Cox4i1, Cox6c, Coxfa4,
Cpm, Cs, Csf2rb, Cstb, Ctnnb1, Ctsa, Ctsb, Ctsc, Ctsd, Ctsk, Ctss, Ctsz, Cxadr, Cxcl15, Cybb, Cytip, Dab2, Dapk1, Dbi, Des, Dmkn, Dnaja1, Dnajb1, Drap1, Dstn,
Dynll1, Eef1a1, Eef1b2, Eef1g, Eeig2, Egfl6, Eif1, Eif3f, Eif4a1, Eif4g2, Eif4h, Eif5a, Ell2, Eln, Elovl1, Eno1, Eno3, Epcam, Errfi1, Ezr, Fabp5, Fasn, Fcer1g, Fcgr3, Fkbp4,
Fn1, Foxo3, Fth1, Ftl1, Gabarap, Gapdh, Gclc, Gdi2, Gja1, Rpl15-ps6, Kpna2rt, Gm10275, Gm10288, Uba52rt, Gm12191, Gm13841, Gm15459, Gm15500, GM15662, Rpl35rt, Mtrnr2l7, Gm29216, Gm5641, Gm7536, Gm8210,
Gm8355, Rps27a-ps3, Gm9843, Gnai3, Gnb1, Golm1, Gpnmb, H2az1, Hdc, Hdlbp, Hexa, H13, Hnrnpa2b1, Hnrnpab, Hnrnpf, Hnrnpk, Hsp90aa1, Hsp90ab1, Hsp90b1, Hspa1a, Hspa1b, Hspa5, Hspa8, Hspa9, Hspb1,
Hspb8, Hspd1, Hspe1, Hsph1, Hyou1, Icam1, Igfbp5, Il18r1, Il33, Il4ra, Inpp4b, Irx1, Itgax, Itgb2, Krt8, Lamc2, Lamp1, Lamp3, Laptm5, Lars2, Lbp, Lcn2, Lcp1, Ldha, Ldhb,
Lgals3, Lipa, Lpcat1, Lpl, Lrg1, Lrp2, Lrrc8c, Lrrfip1, Lsp1, Ltf, Lyz2, Mal, Manf, Mapkapk2, Mb, Mcemp1, Mcl1, Mdh2, Me1, Mid1ip1, Morf4l2, Mpeg1, Mrc1, Mrfap1, Msln,
mt-Co2, mt-Co3, Myh1, Myh6, Myh7, Myh8, Myl1, Mylpf, Myl12a, Myl3, Myl4, Myl7, Myom1, Naca, Napsa, Ndufa2, Nfe2l2, Nme2, Noct, Npc2, Nppa, Nr1d1, Ear2, Nudt4, Nupr1,
Oat, Oaz1, Ostc, P4ha1, P4hb, Pcbp1, Pdia3, Pdia4, Pdia6, Pfdn5, Pfn1, Phlda1, Phldb2, Picalm, Pitpna, Pkm, Pla2g15, Pld3, Plet1, Plin2, Pmvk, Ppia, Ppib, Ppp1ca, Ppt1,
Prdx1, Prkar1a, Prnp, Psap, Ptges3, Ptgs1, Ptms, Ptp4a1, Ptpn1, Pygm, Rab1a, Rack1, Ran, Retnla, Rfk, Rgcc, Rhoa, Rnase4, RP24-560O24, Rpl10-ps3, Rpl10a-ps1, Rpl13, Rpl13a, Rpl14, Rpl17,
Rpl18, Rpl18a, Rpl19, Rpl21, Rpl22, Rpl23, Rpl23a, Rpl24, Rpl26, Rpl27-ps3, Rpl28, Rpl3-ps1, Rpl31, Rpl31-ps8, Rpl32, Rpl34-ps1, Rpl35, Rpl35a, Rpl36, Rpl36a, Rpl36al, Rpl37a, Rpl38, Rpl39, Rpl4,
Rpl41, Rpl6, Rpl7, Rpl7a, Rpl8, Rpl9, Rplp0, Rplp1, Rplp2, Rpn1, Rpn2, Rps10, Rps11, Rps12, Rps12-ps3, Rps13, Rps13-ps1, Rps14, Rps15, Rps15a, Rps16, Rps16-ps2, Rps17, Rps18, Rps19,
Rps2, Rps20, Rps21, Rps23-ps1, Rps24, Rps25, Rps26, Rps27, Rps27a, Rps28, Rps29, Rps3, Rps3a2, Rps3a3, Rps4x, Rps5, Rps6, Rps6-ps4, Rps7, Rps8, Rps9, Rpsa, Rrbp1, S100a1, S100a11,
S100a6, S100g, Scamp1, Scd1, Scgb3a1, Scp2, Sdc4, Sdcbp, Sec14l1, Sec61a1, Serf2, Serp1, Serpinb6a, Serpinh1, Sfn, Sfpq, Sftpa1, Sftpb, Sftpd, Sgms1, Sirpa, Sirpb1c, Sla, Slc12a2, Slc25a4,
Slc25a5, Slc34a2, Slc38a2, Slc39a8, Slco4c1, Slpi, Snx3, Snx7, Soat1, Socs3, Sparc, Spcs2, Spcs3, Spint2, Sptlc2, Srp54b, Srsf10, Ssr3, St13, St3gal1, Stat3, Stip1, Surf4, Tagln2, Tcap,
Hc, Tcp1, Tgfbi, Tgoln1, Thbs1, Tmed2, Tmem164, Tmem252, Tmem33, Tmsb4x, Tnfaip1, Tnnc2, Tnni2, Tnnt3, Tpm1, Tpm2, Tpm4, Tpt1, Tpt1-ps3, Tra2a, Tra2b, Tram1, Trf, Trp53inp2, Ttn,
Tuba1b, Tuba1c, Tuba4a, Tubb4b, Txn1, Tyrobp, Ubb, Ubc, Ube2d3, Ubqln1, Ugp2, Upk3b, Vcp, Vim, Wdr1, Xbp1, Ybx1, Ywhae, Ywhag, Ywhah, Ywhaq, Ywhaz, Zdhhc3

Down-regulated or lower (497):
2610028H24Rik Elapor1 Depp1 Jcad Abca1 Abcd3 AC149090 Ace Acsl1 Acta2 Acvrl1 Adam19 Add1 Add3 Adgre5 Adgrf5 Adgrl4 Adh1 Ager Agrn Ahnak Akap13 Akap5 Akr1c14 Alad
Alas1 Alcam Aldh1a1 Aldh1a7 Aldh2 Aldh3a1 Aldh6a1 Ankrd13a Aox3 Aph1a Aplp2 Apobec3 Apoe Arap1 Arap3 Arhgap29 Arhgef12 Arhgef2 Arhgef3 Arl2bp Arl6ip1 Arpc1a Arrb1 Arrdc3 Atf7ip
Atp11a Atp13a3 Atp2a3 Atp7b Atp8a1 Azin2 B2m BC005537 Bex4 Bgn Bltp3b Bmpr2 Brd7 Bst2 Btg2 C1qa Calcrl Carmil1 Cat Cav1 Cav2 Cavin1 Cavin2 Cbr2 Cbx6
Ccdc141 Cckar Ccnd1 Cd24a Cd74 Cd82 Cd93 Cdh5 Cdipt Cdkn1b Cdo1 Cds2 Cenpb Cep85 Ces1d Cfh Cgn Chd4 Chd9 Cirbp Cldn18 Cldn5 Clec14a Clec1a Clic3
Clic4 Clic5 Cnbd2 Cnn1 Col1a2 Col23a1 Col6a1 Col6a2 Cpd Cracr2b Crim1 Crip2 Cry2 Csnk1a1 Cst3 Ctdsp2 Ctdspl Ctla2a Ctsh Cxcl14 Cxcl9 Cyb561 Cyb5a Cyp2a5 Cyp2b10
Cyp2f2 Cyp2s1 Cyp4b1 Cyyr1 Dab2ip Dapk2 Dazap2 Dbp Dcaf8 Dcxr Ddx5 Dock9 Dpep1 Dpysl2 Dram1 Dusp7 Dync1h1 Dynlt1b Ece1 Egfl7 Ehd1 Ehd2 Ehd4 Eif4a2 Eif4b
Elovl5 Eng Epas1 Epb41 Ephx1 Epn2 Erbb3 Ets1 Etv5 Ewsr1 Fads3 Fam76a Fgf1 Fgfr2 Fhl1 Fmo1 Fmo2 Fmo3 Foxf1 Fus Gabrp Gadd45b Gas6 Gbp2 Gde1
Gdi1 Gimap6 Glul Gm13456 Rps7-ps3 Gpihbp1 Gpr155 Gprc5a Gpx3 Gpx4 Gramd2a Grap Gsn Gsta3 Gsta4 Gstm1 Gstm2 Gsto1 H1f0 H1f2 H2-Aa H2-Ab1 H2-D1 H2-DMb2 H2-Eb1
H2-K1 H2-Q4 H2-Q6 H2-Q7 H2-T22 H2-T23 H3f3b Hadh Hba-a1 Hba-a2 Hbb-bs Hbb-bt Hdac7 Heg1 Hmgb1 Hmgb2 Hnrnpd Hnrnpdl Hnrnpul1 Hopx Hp Hpgd Hsd11b1 Hsd17b11 Huwe1
Icam2 Idh2 Ids Ier3 Ifit3 Ifitm3 Ifngr1 Igfbp2 Igha Ighg1 Ighg2b Ighg2c Igkc Igkv10-96 Igkv3-4 Iglc1 Igtp Iigp1 Impdh1 Inmt Inpp5k Itga3 Itm2b Itpkb Ivd
Jchain Jup Kank2 Kank3 Kdm6b Kdr Kitl Klf2 Klhl5 Krt7 Lamb2 Laptm4a Lbh Lgi3 LHFP Lifr Limch1 Limd2 Lin7c Lmo7 Lrrc23 Ltbp4 Ly6c1 Ly6e Ly6a
Lyve1 Lzts2 Macf1 Mapre2 Marcks Mbnl1 Me3 Tmt1a Mfap4 Mfge8 Mgp Mgst1 Miga1 Mknk2 Mllt6 Mmp2 Mprip mt-Atp6 mt-Atp8 mt-Co1 mt-Cytb mt-Nd1 mt-Nd2 mt-Nd3 mt-Nd4
mt-Nd4l mt-Nd5 mt-Nd6 Mt1 Mt2 Mtch1 Mtus1 Muc1 Mxd4 Mxra8 Myh11 Myh14 Myl12b Myo1b Myo1c Myzap Naxd Nbl1 Ndnf Nebl Nedd4 Nfib Nfic Nfkbia Nherf2
Nisch Nkx2-1 Nop53 Npnt Npr1 Nr1d2 Nrep Nrp1 Nub1 Nucleolin Oaz2 Paip2 Pakap Paqr7 Pcdh1 Pcnt Pcolce2 Pdgfa Pdlim2 Pdpn Pdzd2 Pecam1 Per2 Per3 Pgrmc1
Pi4k2b Plpp3 Pltp Plvap Pmp22 Podxl Por Postn Ppp1r16a Ppp3ca Prdx6 Prex2 Prrg3 Prss8 Prx Psmb8 Psmb9 Ptch1 Ptma Ptprb Ptprf Rab3d Rabac1 Ralgapa2 Ramp2
Rap1gap Rasip1 Rhob Rnf145 Rnf181 Rorc Rpl15-ps3 Rpl29 Rpl3 Rpl34 Rps3a1 Rras S100a16 Samhd1 Scarf2 Scd2 Scgb3a2 Scnn1a Scnn1b Scnn1g Sdc1 Sec14l3 Sec14l4 Sec62 Selenbp1
Selenop Sema3c Sema3g Serinc3 Serping1 Sf3b2 Sft2d2 Slc15a2 Slc16a9 Slc1a5 Slc23a2 Slc25a10 Slc3a2 Slc43a2 Slc43a3 Slc44a2 Slc46a3 Slc6a14 Slc6a6 Slco2a1 Smad6 Smarca2 Smarcd2 Smim10l1 Snrk
Snx25 Sod1 Sod3 Sord Sorl1 Sort1 Sparcl1 Spon1 Spop Spp1 Sptan1 Sptbn1 Sqstm1 Srebf1 Srgn Srrm1 Srsf5 Stat1 Stk25 Sult1a1 Syne2 Tagln Tap1 Tap2 Tapbp
Tbc1d30 Tbcel Tbx2 Tcf21 Tcf4 Tcn2 Tef Tek Tgtp2 Thbd Thrap3 Tie1 Timp3 Tjp1 Tmem100 Tmem176b Tmem204 Tmem243 Tmem59 Tnfsf10 Tns1 Tns3 Tppp3 Traf1 Trp53bp2
Trp53inp1 Tsc22d3 Tspan13 Tspan2 Tspan4 Tspan7 Tst Txnip Ucp2 Vamp2 Vamp8 Vcam1 Vegfa Vwf Wars1 Wdr6 Wfdc2 Wwp1 Xdh Ypel3 Zfp36l1 Zfp91
